Organism: Mus musculus
Source: Enrichr library RNAseq Automatic GEO Signatures Mouse
Set type: genes differentially expressed between conditions of a GEO RNA-seq study

Up-regulated or higher (250):
Zyx, Upf3b, Dmpk, Hgfac, Psd4, Tmed3, Txn1, Cpeb2, Tincr, Exoc3l4, Dlg5, Syde1, Ackr2, Tmem130, Pold4, Tuba1a, Nefm, Pabpc4, Slc35b2, Crlf1, Pygm, Actn1, Pou3f1, Wnt10a, Bcl6b,
Ier2, St14, Trib1, Lrrc14, Lilrb4a, Usp17le, Pir, Gfy, Fosl1, Mus81, Plxdc1, Siglec1, Aars1, Tex29, Cyp7b1, Stmn4, Magea9, Clu, Cnga3, Plekhg6, Tspan17, Mthfsd, Krt8, Cimap1a, Lrp10,
B4gat1, Tns2, Cep15, Mdp1, Glipr2, Phyhd1, Tmem81, Acsf3, Tmem91, Zbtb39, Tuba1c, Plch2, Myt1, Pnma1, Afmid, Ppp1r9b, Shisa5, Slfn9, Fetub, Gm8488, Ddit3, Bhlha15, Cplx2, Gm8334, Trip6,
Onecut3, Sh2d3c, Tmem59l, Camk2n2, Tlr2, Phlda1, Id1, Khnyn, Chpf, Foxp4, Taf10, Gm8493, Nectin1, Actg1, Cdc42ep4, Ccin, Efemp2, Adgre5, Stpg3, Ccdc121rt2, Ifitm10, Txndc5, Col9a3, Chpf2, Slc68a1,
Cbr3, Rigi, Clic1, Asphd1, Chchd10, Slc15a3, Tmem88, Ndufaf3, Plaur, Mtarc1, Eif4ebp2, Anxa6, Tle5, Bcat1, H6pd, Wdr70, Nbl1, Tcim, Bcl3, Prkab1, Lta, Plin3, Ticam1, Tnfrsf1a, Cltc,
Prune2, Tor4a, Spon2, Spaca9, Mapk11, 5031439G07Rik, Prob1, Zc3hav1, Def8, Hcn4, Raet1d, Il17f, Dbil5, Hid1, Ftl1, Fam110c, Thbs1, Pdcd1, Hspb1, Tnfrsf13c, Lsm4, Dlx4, Abhd4, Slc39a13, Msantd1,
Alg8, Smtn, Serinc2, Cdr2l, Cyp4f14, Hoxb1, Gdf6, Gja1, Slc39a1, Ccdc124, Gpr179, Zfp36, Creb3l3, Elfn1, Spred3, Il2rb, Chd4, Ssc5d, Grb10, Elfn2, Pde2a, Krtcap2, Cabp5, Mrgprh, Bbc3,
Akap8, Klhl22, Farp1, C1s1, Tmem151a, Gprc5c, Chac1, Apol8, Krt5, Tinf2, Ahdc1, Gmfg, Dusp4, Nol4, Bpifb2, Dusp3, Txnrd1, Kdelr3, Arhgef5, Twnk, Htr5b, Tspan31, Midn, Sdc3, Sdcbp2,
Serpinf2, P2ry2, Lrrc8e, Cdkn1a, Slc48a1, Mrpl49, Cyp1a1, Cbln3, Etv5, Icam1, Adss1, Cldn15, Def6, RP23-145I16.3, Uts2r, Cd151, Slc23a3, Fblim1, Cox8b, Upk3b, Nipal4, Gzmm, Padi6, Carhsp1, Hs3st3b1,
Gpd1, Mest, Pnp, Zc3hav1l, Spry2, Col7a1, Ehbp1l1, Duoxa2, Sytl1, Rin1, Sec16b, Myl9, CN725425, Slc25a4, Isg20, H4c12, Ulbp1, Slc1a4, Syna, Mcam, Tbx6, Efr3b, Tas1r3, Junb, Ccnd3

Down-regulated or lower (250):
Ash2l Hectd4 Rttn Lmnb2 Tbrg4 Ep400 Parp1 Ccdc22 Ccdc141 Vwa2 Nmral1 Wdhd1 Slc9a6 Bnip3 Ube3b Vps13d Arhgap29 Smarca4 Pnpla7 Strn4 Tbc1d8 Adgrl1 Cep57 Pafah1b3 Hnrnpul1
Ints3 Capn15 Vps13c Ptov1 Ctnnd2 Ubac2 Ccp110 Ndrg1 Ptpn11 Chd1l Tmtc4 Dock3 Ift140 Samhd1 Ubr2 Iqgap3 Yeats2 Map3k15 Plxna3 Exoc2 Mdn1 Slc41a2 Dennd1a Faf2 Nsmf
Smc1a Depdc5 Abcc1 Armcx5 Mycbp2 Psip1 Ufsp2 Ift172 Matcap2 Pdk3 Ilf3 Plag1 Mrip-ps Emc10 Cdk10 Vps8 Nanos2 Bnc2 Acss2 Zfp354c Fgd5 Eif2ak4 Lonp1 Aifm1 Fancd2
Cars2 Sp4 Dynlt1f Cep131 Map3k5 Podxl2 Hsd17b4 Prex1 Rnf17 Rragd Nbeal1 Bltp3a Zbtb5 Dolpp1 Vars1 Prkar2b Acads Chd3 Acvr1b Hip1r Hdac2 Prpf40b Kdm4a Tsc22d3 Klhl18
Birc6 Hdac5 Mia2 Kntc1 Lrrc45 Zranb3 Aldh18a1 Zfp326 Rad51c Polg Radil 2700049A03Rik Phka1 Pcm1 Maco1 Evl Mgrn1 Ppp1r12b Cse1l Zfp667 Fcsk Dip2a Bbs1 Phip Trpc4ap
Afg3l1 Bicd2 Rbl1 Susd1 Acaa1b Dapk2 Epb41l4b Usf3 Wdtc1 Herc2 Kat6b Ttll7 Riok3 Pwwp3b Abcc5 Wdr7 Unc13b Copb2 Rbm10 Katnb1 Uimc1 Bhlhb9 Nr2e1 Narf AI314180
Ccng2 Becn1 Ddx5 FUT10 Hcfc2 Oxr1 Atg2b Xrcc6 Aacs Slc2a8 Zfp654 Matr3 Tex9 Cabin1 Zfp395 Tdp1 Pcid2 Dock9 Dennd4c Cenpv Herc1 Topaz1 Pole Sohlh1 Arhgef11
Ddb1 Pkmyt1 Top3b Htt Adgrv1 Sec31a Pik3r6 Fyco1 Ap1b1 Chchd6 Blm Stk25 Rubcn Nt5dc2 Rad50 Dnaaf10 Bcas3 Acaa1a Ccnb2 Ift80 Hycc2 Ltn1 Dgkd Tex14 Ndufa3
Acly Prkaca Uchl1 Rnf32 Aco2 Unc45a Lmbr1 Abcb8 Ptpn4 Cep250 Rasa3 Sun2 Hnrnph1 Strn Nat10 Fcho2 Ap1m1 Dcaf11 Lyst Dnaaf5 Wrap73 Sacs Skic3 Fam193a Gtpbp1
Clasp1 Gys1 Dlst Fmnl2 Zbtb32 Coq8a Adcy10 Dhtkd1 Wwp2 Snta1 Pitrm1 Hnrnpul2 Pi4ka Ppp4r1 Zfp609 C2cd3 Ctr9 Bub1b Gtf3c1 Bbs9 Wdr37 Fanci Fam117a Ipmk Vps13a

Gene list: Regulation Undifferentiated Spermatogonia Ddx5 GSE127275 1
Study: GSE127275
